# Dapagliflozin_NCI-H2347

Organism: Homo sapiens
Source: Harmonizome dataset Tahoe Therapeutics Tahoe 100M Perturbation Atlas
Set type: drug perturbation
Association: gene-drug perturbation associations by differential expression of gene following drug perturbation
Measurement: gene expression by RNA-seq

Dapagliflozin perturbation in NCI-H2347 cell line (Tahoe Therapeutics)

Increased expression (100):
- FN1 (fibronectin 1)
- TSC22D2 (TSC22 domain family member 2)
- YWHAZ (tyrosine 3-monooxygenase/tryptophan 5-monooxygenase activation protein zeta)
- PLEC (plectin)
- FTH1 (ferritin heavy chain 1)
- EEF2 (eukaryotic translation elongation factor 2)
- IGFBP3 (insulin like growth factor binding protein 3)
- GRB10 (growth factor receptor bound protein 10)
- ITGA2 (integrin subunit alpha 2)
- LIMCH1 (LIM and calponin homology domains 1)
- PLAU (plasminogen activator, urokinase)
- RBPJ (recombination signal binding protein for immunoglobulin kappa J region)
- HSP90AB1 (heat shock protein 90 alpha family class B member 1)
- CD2AP (CD2 associated protein)
- MYH9 (myosin heavy chain 9)
- KMT2E (lysine methyltransferase 2E (inactive))
- BHLHE40 (basic helix-loop-helix family member e40)
- F11R (F11 receptor)
- LPP (LIM domain containing preferred translocation partner in lipoma)
- H1-0 (H1.0 linker histone)
- GPRC5A (G protein-coupled receptor class C group 5 member A)
- ANXA2 (annexin A2)
- TRIO (trio Rho guanine nucleotide exchange factor)
- BZW1 (basic leucine zipper and W2 domains 1)
- ERO1A (endoplasmic reticulum oxidoreductase 1 alpha)
- FNDC3B (fibronectin type III domain containing 3B)
- CCND1 (cyclin D1)
- SPTBN1 (spectrin beta, non-erythrocytic 1)
- CALR (calreticulin)
- NPEPPS (aminopeptidase puromycin sensitive)
- PGK1 (phosphoglycerate kinase 1)
- SAMD4A (sterile alpha motif domain containing 4A)
- ALCAM (activated leukocyte cell adhesion molecule)
- PTK2 (protein tyrosine kinase 2)
- LAMB3 (laminin subunit beta 3)
- LMO7 (LIM domain 7)
- HLA-A (major histocompatibility complex, class I, A)
- MYO6 (myosin VI)
- TMSB4X (thymosin beta 4 X-linked)
- COPA (coat protein complex I subunit alpha)
- CRABP2 (cellular retinoic acid binding protein 2)
- ABCA1 (ATP binding cassette subfamily A member 1)
- DSPP (dentin sialophosphoprotein)
- SFTPA2 (surfactant protein A2)
- RAI14 (retinoic acid induced 14)
- KRT18 (keratin 18)
- MAP1B (microtubule associated protein 1B)
- SH3KBP1 (SH3 domain containing kinase binding protein 1)
- KDM5B (lysine demethylase 5B)
- MSI2 (musashi RNA binding protein 2)
- IQGAP1 (IQ motif containing GTPase activating protein 1)
- AHNAK (AHNAK nucleoprotein)
- STRN3 (striatin 3)
- PPP1R15A (protein phosphatase 1 regulatory subunit 15A)
- ADAM9 (ADAM metallopeptidase domain 9)
- RAB1A (RAB1A, member RAS oncogene family)
- TPM4 (tropomyosin 4)
- GNPDA1 (glucosamine-6-phosphate deaminase 1)
- ERBIN (erbb2 interacting protein)
- RNF145 (ring finger protein 145)
- UBE2E1 (ubiquitin conjugating enzyme E2 E1)
- HNRNPU (heterogeneous nuclear ribonucleoprotein U)
- FAM13A (family with sequence similarity 13 member A)
- UBA6 (ubiquitin like modifier activating enzyme 6)
- KDM3A (lysine demethylase 3A)
- JMJD1C (jumonji domain containing 1C)
- ARID4B (AT-rich interaction domain 4B)
- CSDE1 (cold shock domain containing E1)
- MKLN1 (muskelin 1)
- FXR1 (FMR1 autosomal homolog 1)
- SLMAP (sarcolemma associated protein)
- AFF4 (ALF transcription elongation factor 4)
- MXD1 (MAX dimerization protein 1)
- DCBLD2 (discoidin, CUB and LCCL domain containing 2)
- ITCH (itchy E3 ubiquitin protein ligase)
- ASH1L (ASH1 like histone lysine methyltransferase)
- SMURF2 (SMAD specific E3 ubiquitin protein ligase 2)
- SPAG9 (sperm associated antigen 9)
- FAM168A (family with sequence similarity 168 member A)
- FLNB (filamin B)
- SLC2A1 (solute carrier family 2 member 1)
- CD109 (CD109 molecule)
- RASAL2 (RAS protein activator like 2)
- SEMA3B (semaphorin 3B)
- HIF1A (hypoxia inducible factor 1 subunit alpha)
- FLNA (filamin A)
- RAD23B (RAD23 nucleotide excision repair protein B)
- MARCHF6 (membrane associated ring-CH-type finger 6)
- GNAS (GNAS complex locus)
- HLA-E (major histocompatibility complex, class I, E)
- MAP4K5 (mitogen-activated protein kinase kinase kinase kinase 5)
- TRA2A (transformer 2 alpha homolog)
- ZFAND3 (zinc finger AN1-type containing 3)
- F3 (coagulation factor III, tissue factor)
- BCL2L1 (BCL2 like 1)
- PPP2R2A (protein phosphatase 2 regulatory subunit Balpha)
- DHFR (dihydrofolate reductase)
- DST (dystonin)
- TTC3 (tetratricopeptide repeat domain 3)
- RERE (arginine-glutamic acid dipeptide repeats)

Decreased expression (100):
- UBC (ubiquitin C)
- GAPDH (glyceraldehyde-3-phosphate dehydrogenase)
- HSP90B1 (heat shock protein 90 beta family member 1)
- HSPA5 (heat shock protein family A (Hsp70) member 5)
- POTEF (POTE ankyrin domain family member F)
- RPL23 (ribosomal protein L23)
- RPS27A (ribosomal protein S27a)
- CTNNB1 (catenin beta 1)
- RPL9 (ribosomal protein L9)
- NAMPT (nicotinamide phosphoribosyltransferase)
- PCBP2 (poly(rC) binding protein 2)
- TMSB10 (thymosin beta 10)
- RACK1 (receptor for activated C kinase 1)
- MT2A (metallothionein 2A)
- RPLP2 (ribosomal protein lateral stalk subunit P2)
- HSPA8 (heat shock protein family A (Hsp70) member 8)
- NPM1 (nucleophosmin 1)
- RPL34 (ribosomal protein L34)
- TAF1D (TATA-box binding protein associated factor, RNA polymerase I subunit D)
- RPL7 (ribosomal protein L7)
- RPS2 (ribosomal protein S2)
- RPS8 (ribosomal protein S8)
- RPL26 (ribosomal protein L26)
- RPS3 (ribosomal protein S3)
- RPS12 (ribosomal protein S12)
- RPL32 (ribosomal protein L32)
- MYL6 (myosin light chain 6)
- RPS23 (ribosomal protein S23)
- RPL19 (ribosomal protein L19)
- RPL30 (ribosomal protein L30)
- RPL8 (ribosomal protein L8)
- TXNRD1 (thioredoxin reductase 1)
- NDRG1 (N-myc downstream regulated 1)
- EEF1G (eukaryotic translation elongation factor 1 gamma)
- LDHA (lactate dehydrogenase A)
- RPLP1 (ribosomal protein lateral stalk subunit P1)
- NFKBIZ (NFKB inhibitor zeta)
- RPL17-C18orf32 (RPL17-C18orf32 readthrough)
- HNRNPDL (heterogeneous nuclear ribonucleoprotein D like)
- GPX4 (glutathione peroxidase 4)
- NAP1L1 (nucleosome assembly protein 1 like 1)
- SLC38A1 (solute carrier family 38 member 1)
- S100A6 (S100 calcium binding protein A6)
- GBE1 (1,4-alpha-glucan branching enzyme 1)
- RPS19 (ribosomal protein S19)
- RPS17 (ribosomal protein S17)
- TPT1 (tumor protein, translationally-controlled 1)
- RPS13 (ribosomal protein S13)
- CNBP (CCHC-type zinc finger nucleic acid binding protein)
- ZFP36L1 (ZFP36 like 1 zinc finger CCCH-type)
- RPL37 (ribosomal protein L37)
- IFRD1 (interferon related developmental regulator 1)
- RPL5 (ribosomal protein L5)
- RPS6 (ribosomal protein S6)
- RPS15 (ribosomal protein S15)
- ELF3 (E74 like ETS transcription factor 3)
- RPS27 (ribosomal protein S27)
- RPL15 (ribosomal protein L15)
- S100A10 (S100 calcium binding protein A10)
- HMGB2 (high mobility group box 2)
- SKP1 (S-phase kinase associated protein 1)
- RAB11FIP1 (RAB11 family interacting protein 1)
- APLP2 (amyloid beta precursor like protein 2)
- FHIT (fragile histidine triad diadenosine triphosphatase)
- RPS21 (ribosomal protein S21)
- RPL3 (ribosomal protein L3)
- ANKRD28 (ankyrin repeat domain 28)
- RPL38 (ribosomal protein L38)
- EPCAM (epithelial cell adhesion molecule)
- PARP12 (poly(ADP-ribose) polymerase family member 12)
- RPS25 (ribosomal protein S25)
- RPL37A (ribosomal protein L37a)
- STT3B (STT3 oligosaccharyltransferase complex catalytic subunit B)
- DDX3X (DEAD-box helicase 3 X-linked)
- RPL27 (ribosomal protein L27)
- RPS5 (ribosomal protein S5)
- MAP3K9 (mitogen-activated protein kinase kinase kinase 9)
- PELI1 (pellino E3 ubiquitin protein ligase 1)
- MKI67 (marker of proliferation Ki-67)
- MGAT5 (alpha-1,6-mannosylglycoprotein 6-beta-N-acetylglucosaminyltransferase)
- SRSF5 (serine and arginine rich splicing factor 5)
- RPS29 (ribosomal protein S29)
- ATP2A2 (ATPase sarcoplasmic/endoplasmic reticulum Ca2+ transporting 2)
- RPL36 (ribosomal protein L36)
- RNF19A (ring finger protein 19A, RBR E3 ubiquitin protein ligase)
- CCSER1 (coiled-coil serine rich protein 1)
- ATAD2 (ATPase family AAA domain containing 2)
- SFPQ (splicing factor proline and glutamine rich)
- PNRC1 (proline rich nuclear receptor coactivator 1)
- HNRNPA1 (heterogeneous nuclear ribonucleoprotein A1)
- PAIP1 (poly(A) binding protein interacting protein 1)
- HIVEP2 (HIVEP zinc finger 2)
- FBXO33 (F-box protein 33)
- RPS11 (ribosomal protein S11)
- RPL28 (ribosomal protein L28)
- HMGA1 (high mobility group AT-hook 1)
- LOC102724023 (glutamine amidotransferase class 1 domain containing 3B)
- RPL12 (ribosomal protein L12)
- TENT2 (terminal nucleotidyltransferase 2)
- NPC2 (NPC intracellular cholesterol transporter 2)
